Organism: Homo sapiens
Source: Harmonizome dataset LINCS L1000 CMAP Signatures of Differentially Expressed Genes for Small Molecules
Set type: small molecule perturbation
Association: gene-small molecule associations by differential expression of gene following small molecule perturbation
Measurement: gene expression by L1000 assay

Increased expression (30):
1060P11.3, ADH1B, CD55, CEACAM5, CEACAM6, CFH, COBL, DPP4, FBN1, FSD1, GATM, GNG11, HOPX, KRT18, MAOA, MT1E, PAPSS2, SCNN1A, SERINC5, SERPINA1, SFTPA2, SFTPC, SLC1A3, SLC4A4, SRGN,
SUV39H1, TFPI2, TLCD3A, TM4SF1, ZBTB18

Decreased expression (24):
HLA-DQB1, DDX3Y, SMAD1, IGHD, CD200, KRT5, HLA-DQA1, RYBP, CA2, CREB1, PRKAR2B, ACTN1, COL4A5, IGHM, F13A1, KDM5D, IGKC, FN1, RPS4Y1, DUSP4, IGLJ3, TSPYL5, IGKV1-5, IGL

Gene set: BRD-K37687095_AZD-8330_SKBR3_3_h_3.33_um
